Gene set: CRCGN011_HEPG2_24H:J02
Species: Homo sapiens
Database: Harmonizome dataset Carcinogenome Chemical Perturbation Carcinogenicity Signatures
Description: 2-oxo-1,1-dipropylhydrazine 10.64 um perturbation at 24 h in HEPG2 (Carcinogenome)
Set type: small molecule perturbation
Association: gene-small molecule perturbation associations by differential expression of gene following small molecule perturbation
Measurement: gene expression by L1000 assay

Increased expression (93):
E2F2 UBQLN2 NR3C1 MAMLD1 PPARG IKBKE NOTCH1 INPP4B RPP38 ABCC5 TLR4 EPN2 EZH2 PEX11A GFOD1 MLLT11 GPER1 SSBP2 KCTD9 ABCD3 SGCB FASTKD5 EPHA3 KCNG2 MELTF
SLC35A3 TMEM40 GLRA2 CNGB3 GCLM GPATCH8 RFNG GPRIN2 MAGEF1 STAM CCNF SLC24A3 ZNF750 KIAA1549L COL21A1 KAT2B TECPR2 CDC45 RNF5 RGS18 PTHLH HMGA2 GABRG3 MTM1 KRT12
ZNF250 SLC2A9 FBXO3 MINDY3 STX11 OMG MAGEC3 MCM3 BARX2 PRRG4 CCDC25 GNAL IRS4 SLC8A1 TSHR GSTZ1 PACC1 ZIC4 CDC50A MXRA5 TP53AIP1 IL3 FKBPL KLF8 ZCCHC2
CHAF1B HNRNPCL1 MTNR1A OR2B6 RXRG KCNAB1 OR10H1 TG BMP5 HSFX2 RBPMS CRLF1 CCL23 EPB41L3 PILRA RASSF4 TRIM9 RASL12

Decreased expression (49):
- IARS2 (isoleucyl-tRNA synthetase 2, mitochondrial)
- HSD17B11 (hydroxysteroid 17-beta dehydrogenase 11)
- ADI1 (acireductone dioxygenase 1)
- KDM3A (lysine demethylase 3A)
- TRIB3 (tribbles pseudokinase 3)
- PPP2R3C (protein phosphatase 2 regulatory subunit B''gamma)
- PECR (peroxisomal trans-2-enoyl-CoA reductase)
- GDF15 (growth differentiation factor 15)
- PKIG (cAMP-dependent protein kinase inhibitor gamma)
- ZNF274 (zinc finger protein 274)
- GNAS (GNAS complex locus)
- MVP (major vault protein)
- ERBB2 (erb-b2 receptor tyrosine kinase 2)
- WASHC4 (WASH complex subunit 4)
- TRAPPC2L (trafficking protein particle complex subunit 2L)
- SUPV3L1 (Suv3 like RNA helicase)
- SPAG4 (sperm associated antigen 4)
- GRWD1 (glutamate rich WD repeat containing 1)
- WASHC3 (WASH complex subunit 3)
- CCNB2 (cyclin B2)
- GALE (UDP-galactose-4-epimerase)
- CTNND1 (catenin delta 1)
- TRAPPC12 (trafficking protein particle complex subunit 12)
- ZW10 (zw10 kinetochore protein)
- SLC35D2 (solute carrier family 35 member D2)
- PGM1 (phosphoglucomutase 1)
- IFT88 (intraflagellar transport 88)
- CAB39 (calcium binding protein 39)
- NRIP1 (nuclear receptor interacting protein 1)
- NISCH (nischarin)
- CHPF (chondroitin polymerizing factor)
- BABAM2 (BRISC and BRCA1 A complex member 2)
- FAH (fumarylacetoacetate hydrolase)
- ZNF586 (zinc finger protein 586)
- GTF2E2 (general transcription factor IIE subunit 2)
- NPDC1 (neural proliferation, differentiation and control 1)
- MTREX (Mtr4 exosome RNA helicase)
- ACD (ACD shelterin complex subunit and telomerase recruitment factor)
- CLDN6 (claudin 6)
- TMEM268 (transmembrane protein 268)
- ITM2C (integral membrane protein 2C)
- ATP5PO (ATP synthase peripheral stalk subunit OSCP)
- ITGB1BP1 (integrin subunit beta 1 binding protein 1)
- MTR (5-methyltetrahydrofolate-homocysteine methyltransferase)
- CARS1 (cysteinyl-tRNA synthetase 1)
- SLC4A1AP (solute carrier family 4 member 1 adaptor protein)
- CHMP1A (charged multivesicular body protein 1A)
- ATIC (5-aminoimidazole-4-carboxamide ribonucleotide formyltransferase/IMP cyclohydrolase)
- ESYT1 (extended synaptotagmin 1)
